# Carbamazepine_SW 1088

Organism: Homo sapiens
Source: Harmonizome dataset Tahoe Therapeutics Tahoe 100M Perturbation Atlas
Set type: drug perturbation
Association: gene-drug perturbation associations by differential expression of gene following drug perturbation
Measurement: gene expression by RNA-seq

Carbamazepine perturbation in SW 1088 cell line (Tahoe Therapeutics)

Increased expression (100):
MYH9, FN1, COL6A3, TGFBI, SOD2, NAMPT, KCNMA1, TNIP1, ERRFI1, PPP1R15A, JARID2, MSN, CTNND1, IL6, TRIO, RPL19, B4GALT5, ITGB1, CALR, HSP90AA1, SLC2A1, RUNX1, IRAK2, HSP90AB1, SETD5,
ZC3H11A, IQGAP1, YTHDC1, ANXA5, UBE2B, RNMT, CCNL1, BBX, NAV2, APLP2, ARRDC3, HNRNPU, GPR107, SAMD4A, SEC24B, COL6A1, NAP1L1, ATP13A3, UBA6, LIMS1, TRA2A, FMNL2, SLC2A3, FBN1, CNOT1,
PLEC, NUP54, TLN1, EWSR1, SPPL3, ABCA1, PRRC2C, RNF145, HNRNPR, ARFGEF2, DST, VPS13C, MCL1, AVL9, UBE2D3, FNDC3B, RNF114, UBAP2L, AMPD3, GGNBP2, FAM13A, RPL37, IGFBP5, WDR26, IGF2,
NKTR, WIPF2, MSI2, RYBP, FLNA, BTBD9, CYLD, YME1L1, ABI3BP, POLR2A, SMARCA5, STAT1, DHX15, HYOU1, RORA, MMP12, CTTNBP2NL, USP36, ROBO2, TPM3, BASP1, DNAJC5, NEDD4L, WDR1, RBM27

Decreased expression (100):
GAPDH, MT2A, MAP1B, HSPA5, HSP90B1, HLA-B, COL1A1, TMSB10, POTEF, FTH1, SPARC, STC1, LOC112694756, ERC2, ELL2, SERPINE1, COL1A2, MYOF, SCD, CALU, CANX, S100A10, RRBP1, HLA-C, P4HA1,
PSD3, ERO1A, GLIS3, ENO1, NUCKS1, ANXA2, KMT2C, GFPT1, CCNI, GNAS, MARCKS, CDK6, UGCG, LGALS3, AKAP12, CDH11, RBMS3, FAM20C, TOP2A, LGALS1, RPL28, AHNAK, CYP1B1, SEPTIN7, SRP54,
MT1X, F3, HMGB1, SEMA5A, CD44, ABL2, MKLN1, IMMP2L, SON, PRSS23, RPS23, GLG1, SEC24D, LMAN1, RAD51B, IGFBP3, EXOC4, TUBA1B, TUBB, TAF15, RPS21, ANKRD17, S100A9, DIAPH3, HM13,
ARF1, MAP4K4, LDHA, FTL, PKM, S100A6, RPS6KA3, GNAI3, MEF2A, CAPZA1, INTS6, H3-3B, ROBO1, NAV1, ANKIB1, PFKFB4, LARP1B, EIF5B, ARPC2, PTMA, UBC, MON2, PPIB, SEPTIN2, MBD5
